Set: Rifaximin_SNU-1
Species: Homo sapiens
Database: Harmonizome dataset Tahoe Therapeutics Tahoe 100M Perturbation Atlas
Description: Rifaximin perturbation in SNU-1 cell line (Tahoe Therapeutics)
Set type: drug perturbation
Association: gene-drug perturbation associations by differential expression of gene following drug perturbation
Measurement: gene expression by RNA-seq

Increased expression (100):
ITGB1 ERO1A ADAM10 ZNF292 TXNRD1 RBM39 FLNB GOLGA4 TMSB4X SCD RTN4 EZR HSPA5 EIF4A2 NAMPT KDM3A HSP90B1 MINDY2 DSCAM PPP2R2A PGK1 ZFAND3 NBAS RBPJ HSPA9
GNPDA1 NUP58 HSP90AB1 TBL1XR1 COG5 PABPC1 ADAM9 PICALM ELOVL5 TMEM41B CNOT6L TXNIP GSK3B RNF145 IBTK GARS1 UBA6 ZMYM2 KMT2E BRWD1 LDHA UBR5 TFG EML4 S100A6
PUM2 NCKAP1 OGA KMT2C CHD1 ROCK1 HNRNPU SMNDC1 MATR3 ZCCHC7 EXT1 HDLBP SLMAP CALU PTBP2 MKLN1 PCBP2 QKI VPS13A CAMTA1 PPP3CA EVI5 CASC3 JMJD1C CD55
PTK2 BIRC6 NF1 PRRC2C RBM25 EEF2 SYNCRIP ANK2 FUBP1 RAB6A NCOR1 GFPT1 FXR1 RHOA CDC73 AHNAK CCNL1 MON2 WDR43 USP3 BTAF1 ECT2 TOP2B MAP3K2 TNPO1

Decreased expression (100):
PDE4B B3GALT1 RBMS3 BMP10 CPED1 FOXP1 PDE4D PTMA GLI3 RPL31 DLG1 RPS8 PDE7B GAPDH TPT1 INTS6 DIAPH3 BMP2K RPL35A RPL34 MYO5C MKI67 NPAS2 HSPB1 SDK1
ALDH1A2 EGFR GNB1 RPL36 CCND1 RPS6 FER1L6 SLC1A3 SMC4 CRPPA CYB5B UNC13A CUX1 HSP90AA1 AEBP2 SOX6 RPL9 TTC28 RPL19 GALNT5 ZMYND8 RFC3 NAV2 RPS19 LOC102724023
CREB5 RPLP2 CALM1 ITGA10 ACTG1 TNFRSF11B COMMD10 TSC22D1 PKP4 CAMKMT CRK TUBB4B GSE1 NFE2L2 TBCA PRG2 TEAD1 TRIOBP MICAL2 BCOR TOP2A IFI16 ONECUT2 PRELID2 PRUNE2
NUSAP1 EMP3 TUBA1B ASPM SORBS2 CCDC138 ZNF438 PRSS23 SH3TC2 APLF SYNE2 S100A4 TAS2R14 RPL12 RPLP1 DHRSX RPL5 TIAM2 RPS2 CFAP44 RRM2 ATAD2 ACOT12 IRS1 GALNT10
